Organism: Homo sapiens
Source: Enrichr library LINCS L1000 Chem Pert
Set type: genes differentially expressed after treatment with a drug or compound
Resource: https://clue.io/

Up-regulated or higher (63):
CALU, PMEPA1, DMWD, MLEC, DECR1, APBA1, HNRNPL, ARIH1, DKK3, AGR2, KRT12, TP53BP1, CCL18, ZSWIM1, APC2, EPOR, TANC2, ADD3, NOX4, DDR2, BTF3P11, AFF1, DNAJC6, CD80, TALDO1,
ZSCAN18, CBFA2T2, ZSCAN2, ZSCAN5A, ERG, PSORS1C2, CTAG2, HUNK, DDX49, ZXDB, JUN, HMOX1, WASHC3, KAZALD1, CDC14A, NPAS1, PTPRJ, PTGDR, REX1BD, PRNP, NFIL3, CORIN, ZXDC, CCNC, HBS1L,
YIPF1, HUS1, APIP, CD55, TRAPPC14, ATP6V0E1, ZWILCH, PBX1, CYP51A1, TAOK2, HNRNPA3, CD40, CD7

Down-regulated or lower (24):
- ABHD2 (abhydrolase domain containing 2, acylglycerol lipase)
- AHNAK (AHNAK nucleoprotein)
- CYP2A7 (cytochrome P450 family 2 subfamily A member 7)
- DYNC2LI1 (dynein cytoplasmic 2 light intermediate chain 1)
- ATXN1 (ataxin 1)
- CTRB2 (chymotrypsinogen B2)
- CEACAM5 (CEA cell adhesion molecule 5)
- ARHGAP25 (Rho GTPase activating protein 25)
- CCL5 (C-C motif chemokine ligand 5)
- PPP2R5D (protein phosphatase 2 regulatory subunit B'delta)
- NMT1 (N-myristoyltransferase 1)
- DOCK5 (dedicator of cytokinesis 5)
- FBXO11 (F-box protein 11)
- DECR2 (2,4-dienoyl-CoA reductase 2)
- VIPAS39 (VPS33B interacting protein, apical-basolateral polarity regulator, spe-39 homolog)
- ESR1 (estrogen receptor 1)
- SNHG20 (small nucleolar RNA host gene 20)
- CDC14B (cell division cycle 14B)
- HOXA11 (homeobox A11)
- ILK (integrin linked kinase)
- EXOSC5 (exosome component 5)
- PRR5 (proline rich 5)
- KDM6A (lysine demethylase 6A)
- ARMC9 (armadillo repeat containing 9)

Gene list: CPC005 A375 6H-trequinsin hydrochloride-10.0
